# Pioglitazone_NCI-H596

Organism: Homo sapiens
Source: Harmonizome dataset Tahoe Therapeutics Tahoe 100M Perturbation Atlas
Set type: drug perturbation
Association: gene-drug perturbation associations by differential expression of gene following drug perturbation
Measurement: gene expression by RNA-seq

Pioglitazone perturbation in NCI-H596 cell line (Tahoe Therapeutics)

Increased expression (100):
- TEAD1 (TEA domain transcription factor 1)
- RUNX1 (RUNX family transcription factor 1)
- JARID2 (jumonji and AT-rich interaction domain containing 2)
- LRP1B (LDL receptor related protein 1B)
- HSP90AB1 (heat shock protein 90 alpha family class B member 1)
- CTNND1 (catenin delta 1)
- RPS6 (ribosomal protein S6)
- NIPBL (NIPBL cohesin loading factor)
- HNRNPA1 (heterogeneous nuclear ribonucleoprotein A1)
- HSPA5 (heat shock protein family A (Hsp70) member 5)
- HSP90AA1 (heat shock protein 90 alpha family class A member 1)
- COG5 (component of oligomeric golgi complex 5)
- DSPP (dentin sialophosphoprotein)
- RPLP1 (ribosomal protein lateral stalk subunit P1)
- RPS8 (ribosomal protein S8)
- AKAP12 (A-kinase anchoring protein 12)
- GOLGA4 (golgin A4)
- CANX (calnexin)
- PPP2R2A (protein phosphatase 2 regulatory subunit Balpha)
- PPP3CA (protein phosphatase 3 catalytic subunit alpha)
- PABPC1 (poly(A) binding protein cytoplasmic 1)
- FHIP1A (FHF complex subunit HOOK interacting protein 1A)
- FAT1 (FAT atypical cadherin 1)
- KANSL1 (KAT8 regulatory NSL complex subunit 1)
- WAC (WW domain containing adaptor with coiled-coil)
- NAP1L1 (nucleosome assembly protein 1 like 1)
- SBF2 (SET binding factor 2)
- BBX (BBX high mobility group box domain containing)
- LMO7 (LIM domain 7)
- PRRC2C (proline rich coiled-coil 2C)
- SETD5 (SET domain containing 5)
- RPL19 (ribosomal protein L19)
- ADAM17 (ADAM metallopeptidase domain 17)
- ANKRD17 (ankyrin repeat domain 17)
- SPAG9 (sperm associated antigen 9)
- PGK1 (phosphoglycerate kinase 1)
- SAMD4A (sterile alpha motif domain containing 4A)
- PPP6R3 (protein phosphatase 6 regulatory subunit 3)
- DSCAM (DS cell adhesion molecule)
- RPL23 (ribosomal protein L23)
- ANXA2 (annexin A2)
- SEC31A (SEC31 homolog A, COPII component)
- P4HA1 (prolyl 4-hydroxylase subunit alpha 1)
- ESYT2 (extended synaptotagmin 2)
- YWHAZ (tyrosine 3-monooxygenase/tryptophan 5-monooxygenase activation protein zeta)
- DCBLD2 (discoidin, CUB and LCCL domain containing 2)
- ZFP36L1 (ZFP36 like 1 zinc finger CCCH-type)
- NUP58 (nucleoporin 58)
- ADAM9 (ADAM metallopeptidase domain 9)
- RBM39 (RNA binding motif protein 39)
- TRIO (trio Rho guanine nucleotide exchange factor)
- COPB2 (coat protein complex I subunit beta 2)
- CSNK1A1 (casein kinase 1 alpha 1)
- KTN1 (kinectin 1)
- SMARCC1 (SWI/SNF related BAF chromatin remodeling complex subunit C1)
- VTI1A (vesicle transport through interaction with t-SNAREs 1A)
- HNRNPH1 (heterogeneous nuclear ribonucleoprotein H1)
- ARID4B (AT-rich interaction domain 4B)
- SEPTIN9 (septin 9)
- FNDC3B (fibronectin type III domain containing 3B)
- LPP (LIM domain containing preferred translocation partner in lipoma)
- DNAJC5 (DnaJ heat shock protein family (Hsp40) member C5)
- NCKAP1 (NCK associated protein 1)
- PLOD2 (procollagen-lysine,2-oxoglutarate 5-dioxygenase 2)
- ARIH1 (ariadne RBR E3 ubiquitin protein ligase 1)
- SOS1 (SOS Ras/Rac guanine nucleotide exchange factor 1)
- IGF2BP2 (insulin like growth factor 2 mRNA binding protein 2)
- ZMYM2 (zinc finger MYM-type containing 2)
- SERPINE1 (serpin family E member 1)
- RAD21 (RAD21 cohesin complex component)
- GRB10 (growth factor receptor bound protein 10)
- CTBP2 (C-terminal binding protein 2)
- NUFIP2 (nuclear FMR1 interacting protein 2)
- JMJD1C (jumonji domain containing 1C)
- TPT1 (tumor protein, translationally-controlled 1)
- HERC4 (HECT and RLD domain containing E3 ubiquitin protein ligase 4)
- UBR5 (ubiquitin protein ligase E3 component n-recognin 5)
- ENO1 (enolase 1)
- EIF1 (eukaryotic translation initiation factor 1)
- ARHGAP32 (Rho GTPase activating protein 32)
- IARS1 (isoleucyl-tRNA synthetase 1)
- MYO1E (myosin IE)
- ZC3H11A (zinc finger CCCH-type containing 11A)
- BIRC6 (baculoviral IAP repeat containing 6)
- ANKRD11 (ankyrin repeat domain 11)
- ACTN4 (actinin alpha 4)
- AKAP13 (A-kinase anchoring protein 13)
- SLTM (SAFB like transcription modulator)
- FLNB (filamin B)
- PNISR (PNN interacting serine and arginine rich protein)
- LRBA (LPS responsive beige-like anchor protein)
- PDLIM5 (PDZ and LIM domain 5)
- FMNL2 (formin like 2)
- PKM (pyruvate kinase M1/2)
- DTNA (dystrobrevin alpha)
- EEF2 (eukaryotic translation elongation factor 2)
- FNIP1 (folliculin interacting protein 1)
- ERC2 (ELKS/RAB6-interacting/CAST family member 2)
- ZNF207 (zinc finger protein 207)
- IER3 (immediate early response 3)

Decreased expression (100):
GAPDH, PDE4D, NKD1, EFNA5, IGF2, GPC6, PDE10A, VIM, PTPRM, PRKCA, ROBO2, RORA, FN1, SEMA3A, SMYD3, PARD3, MAML2, TENM3, ERRFI1, VCL, GRIK1, EGR1, IMMP2L, ROBO1, NAV2,
ERO1A, NFAT5, FTL, INTS6, MYCBP2, PSD3, GNB1, PITPNC1, MED13L, AKAP9, ADARB2, BPTF, STC1, RERE, ANKRD28, ASPH, ASH1L, PTPRN2, APP, GBE1, NSMCE2, ZNF638, RAD51B, TTC3, NDRG1,
EGFR, IRF2BP2, FBXW7, ACAP2, ZSWIM6, FNDC3A, ARB2A, NHSL1, WASF2, NLGN1, SGIP1, SRGAP1, CMIP, FGF14, ZFAND3, CDC42BPA, CNOT2, STK24, HDLBP, MT2A, WWTR1, ZBTB20, ERC1, MBNL2, HSP90B1,
BABAM2, MBD5, DOCK1, CDH13, LAMB3, NAMPT, CTNNA1, LRRFIP1, TBC1D22A, MAML3, PIK3C2A, POLR2A, KLF12, CUX1, MMAB, DSTN, SND1, SMAD3, APLP2, LDHA, TBC1D5, KIZ, LUC7L3, GPHN, NALF1
